# KYAT1

Organism: Homo sapiens
Source: CM4AI KOLF21J CRISPRi Gene Perturbation Atlas, Harmonizome

Up-regulated genes (211):
AADACL4, ABHD15, ACRBP, ADAMTS9, ADAMTSL4, ADCYAP1R1, AGBL4, AMER2, ANGPTL6, ANO3, ANO6, AOC3, AQP7, ASB5, ASPA, B4GALNT2, BNIP5, BPIFB1, BTBD16, C11orf42, C11orf91, C11orf97, CASQ1, CATSPER4, CATSPERT,
CC2D2B, CCDC154, CCDC187, CCDC50, CCL5, CCND1, CD27, CDH17, CELF6, CEP20, CEP250, CFP, CHMP2B, CHRNA10, CHST5, CLEC4D, CLIC6, CLN3, CPED1, CPHXL2, CRACDL, CREBRF, CROCC2, CST6, CYB561D1,
CYP26B1, DAO, DBT, DCTN4, DHX38, DIRAS3, DMBT1, DNAJA1, DND1, DPF3, DRC5, EDN2, EIF2B3, ENOX1, ENPP6, EOMES, ERICH6, ERICH6B, EVI2A, F2, FAM163A, FGF17, FGF23, FIMP1, FMO3,
FOXN4, FPR1, FRMD1, GABRA2, GAGE10, GCNT3, GIPC3, GLIPR1L1, GPATCH3, GPR150, GPR37L1, GUCA1C, H1-8, HGD, HIGD2B, HLA-DQB1, IL1R1, ILDR2, IRX1, ITGAM, ITK, JAML, JOSD2, JSRP1, KLB,
KLHDC1, KREMEN2, LAMB4, LCNL1, LCP1, LDHA, LDHD, LMNTD1, LMOD3, LOC124902436, LRRC43, LRRC56, LY6H, MGAT2, MGAT4D, MPP4, MROH5, MRPL1, MS4A13, MUC16, MYH14, NCR3LG1, NELFE, NIPAL4, NLRP7,
NPIPA8, OAZ1, OR2A12, OR4D1, P2RY2, PALMD, PARPBP, PCDHB3, PCDHB6, PCIF1, PCYT2, PF4, PFKFB1, PFN1, PIERCE1, PLA2G12B, PNPLA1, POPDC2, PRDM7, PROP1, PRSS22, PSD2, PSKH2, PYHIN1, RAB29,
RAB40A, RDH12, RHCE, RIGI, RPL23, RTL5, RUFY2, SERF1A, SERPINB2, SHISA3, SIK1, SIX3, SLC10A5, SLC16A8, SLC46A1, SLC4A11, SLC5A1, SLC6A4, SMAD4, SMIM35, SMIM45, SOS1, SOST, SPAM1, SPDYE3,
SPINK4, SPINT4, SPMAP1, SPRR2E, SPRR2F, SSUH2, ST6GALNAC1, SYK, TBC1D1, TBC1D26, TEX19, TG, TIGD3, TIMM13, TLR7, TMEM119, TMEM263, TMEM52B, TNIP3, TNR, TRIL, TSGA10IP, TSLIG3A, TXK, UCP1,
VEZF1, VSIG10L2, VTN, WDR70, WDR93, WNT8B, ZBTB42, ZBTB5, ZMYND12, ZNF534, ZNF711
